Organism: Homo sapiens
Source: Harmonizome dataset Tahoe Therapeutics Tahoe 100M Perturbation Atlas
Set type: drug perturbation
Association: gene-drug perturbation associations by differential expression of gene following drug perturbation
Measurement: gene expression by RNA-seq

Increased expression (100):
COL6A3, TGFBI, HSPA5, KYNU, PRELID2, NR3C1, FLNA, MYH9, FN1, HNRNPA2B1, COL5A1, GFPT2, HUWE1, C1D, ATXN1, MACF1, HIVEP2, FNDC3B, PLEC, MAP4K4, CALU, ZSWIM6, MICAL2, LOXL2, COL6A1,
ZC3HAV1, P4HB, GLIS3, NRP1, ZBTB20, SERPINE1, HIPK2, MAP4, ANKRD11, PRKCA, GOLGA3, IGFBP7, NAMPT, ITGA2, IMMP2L, SKAP2, CHD9, DNAH11, INTS6, FNDC3A, WARS1, PID1, HYCC1, LHFPL2, CERT1,
HSP90B1, ECE1, CLTC, STC1, HDLBP, JPH2, CRIM1, VMP1, GOLGB1, AKAP9, RIGI, EGFR, LOX, FTH1, SLC4A7, ANTXR2, ATP2B1, HIP1, ANO10, GLG1, SND1, RNF24, COL4A2, NFKBIZ, SAMD4A,
TRRAP, DCBLD2, UBN2, FBXL7, BBS9, RBFOX2, DIAPH3, SQSTM1, EZH2, LOC112694756, AHR, FER, MYO1E, IGF2BP3, CEMIP, ITGB3BP, EXOC4, RAPGEF6, DYRK1A, GSE1, PDIA4, RALGAPA2, STC2, TNRC6B, TJP1

Decreased expression (100):
TIMP3 SPARC TMSB10 PGK1 TMEM158 GBE1 CXCL8 GAPDH HLA-A TENT5A HLA-B VIM MEF2A SERPINE2 COL5A2 JMJD1C CDH13 WSB1 PTMA ARPC2 AKAP12 ETS1 F3 PJA2 CAVIN1
TRIO MMP12 ABCA1 TFPI S100A6 ITGA5 NRXN3 VEGFC RICTOR SBF2 MARCKS SEMA3A PLAUR RPS27A ARRDC3 GOLGA4 ERO1A RPL37A PDE4D CDC73 KAZN DST RAI14 RASA3 MBD5
CALM2 LTN1 HSP90AB1 AFF4 P4HA1 PABPC1 CTNNBL1 B2M SPDYA CTNNB1 BIRC6 BNIP3 UBE2D3 KDM3A KIF16B SLC2A3 VDAC1 KIRREL1 KLF7 TMSB4X NABP1 ENO1 RAB8B PDIA3 HILPDA
COL3A1 WDFY1 TMEM263 HIVEP3 USP37 STK4 YWHAB JUN YEATS2 SPTY2D1 RAP1B S100A10 RPS8 TANC2 FAM162A AP3B1 SERINC3 IGF2 LRCH3 NAP1L1 NDRG1 TSC22D2 TNNC1 TBC1D15 ARFGAP3

Gene set: Rimonabant_SW 1088
Rimonabant perturbation in SW 1088 cell line (Tahoe Therapeutics)
